Organism: Homo sapiens
Source: Enrichr library LINCS L1000 Chem Pert
Set type: genes differentially expressed after treatment with a drug or compound
Resource: https://clue.io/

Up-regulated or higher (107):
- AASS (aminoadipate-semialdehyde synthase)
- ABCA1 (ATP binding cassette subfamily A member 1)
- ABCA2 (ATP binding cassette subfamily A member 2)
- ABCA3 (ATP binding cassette subfamily A member 3)
- ABRAXAS2 (abraxas 2, BRISC complex subunit)
- ACAA2 (acetyl-CoA acyltransferase 2)
- ACTL6B (actin like 6B)
- ADCY2 (adenylate cyclase 2)
- AFF1 (ALF transcription elongation factor 1)
- AK2 (adenylate kinase 2)
- AKAP8L (A-kinase anchoring protein 8 like)
- AKAP9 (A-kinase anchoring protein 9)
- ALOX5AP (arachidonate 5-lipoxygenase activating protein)
- ANKRA2 (ankyrin repeat family A member 2)
- ANKRD12 (ankyrin repeat domain 12)
- APBA1 (amyloid beta precursor protein binding family A member 1)
- APOE (apolipoprotein E)
- ARIH1 (ariadne RBR E3 ubiquitin protein ligase 1)
- ATP13A1 (ATPase 13A1)
- ATP1B1 (ATPase Na+/K+ transporting subunit beta 1)
- ATP6V0A1 (ATPase H+ transporting V0 subunit a1)
- BAP1 (BRCA1 associated deubiquitinase 1)
- BFSP2 (beaded filament structural protein 2)
- BIRC3 (baculoviral IAP repeat containing 3)
- BTD (biotinidase)
- C5 (complement C5)
- CALM3 (calmodulin 3)
- CAPRIN1 (cell cycle associated protein 1)
- CCDC144A (coiled-coil domain containing 144A)
- CCDC25 (coiled-coil domain containing 25)
- CCKAR (cholecystokinin A receptor)
- CCKBR (cholecystokinin B receptor)
- CCND2 (cyclin D2)
- CEP97 (centrosomal protein 97)
- CHD5 (chromodomain helicase DNA binding protein 5)
- CILP (cartilage intermediate layer protein)
- COPZ1 (coat protein complex I subunit zeta 1)
- CRBN (cereblon)
- CYP1A2 (cytochrome P450 family 1 subfamily A member 2)
- CYREN (cell cycle regulator of NHEJ)
- DAP (death associated protein)
- DENND2D (DENN domain containing 2D)
- DEXI (Dexi homolog)
- DICER1 (dicer 1, ribonuclease III)
- DMWD (DM1 locus, WD repeat containing)
- DOCK6 (dedicator of cytokinesis 6)
- DYRK2 (dual specificity tyrosine phosphorylation regulated kinase 2)
- EDA (ectodysplasin A)
- EDEM3 (ER degradation enhancing alpha-mannosidase like protein 3)
- EI24 (EI24 autophagy associated transmembrane protein)
- EP300 (EP300 lysine acetyltransferase)
- EPOR (erythropoietin receptor)
- ERG (ETS transcription factor ERG)
- ERLIN1 (ER lipid raft associated 1)
- GP2 (glycoprotein 2)
- HEG1 (heart development protein with EGF like domains 1)
- HERC6 (HECT and RLD domain containing E3 ubiquitin protein ligase family member 6)
- HOMER2 (homer scaffold protein 2)
- HSP90B1 (heat shock protein 90 beta family member 1)
- HSPH1 (heat shock protein family H (Hsp110) member 1)
- ICAM1 (intercellular adhesion molecule 1)
- IFT122 (intraflagellar transport 122)
- IGHM (immunoglobulin heavy constant mu)
- INVS (inversin)
- IQGAP1 (IQ motif containing GTPase activating protein 1)
- KCNK1 (potassium two pore domain channel subfamily K member 1)
- KCNN1 (potassium calcium-activated channel subfamily N member 1)
- KLHL26 (kelch like family member 26)
- KLK3 (kallikrein related peptidase 3)
- LOXL1 (lysyl oxidase like 1)
- LSM14A (LSM14A mRNA processing body assembly factor)
- MARS1 (methionyl-tRNA synthetase 1)
- MELK (maternal embryonic leucine zipper kinase)
- MTHFD2 (methylenetetrahydrofolate dehydrogenase (NADP+ dependent) 2, methenyltetrahydrofolate cyclohydrolase)
- NPR2 (natriuretic peptide receptor 2)
- NPRL3 (NPR3 like, GATOR1 complex subunit)
- NR0B1 (nuclear receptor subfamily 0 group B member 1)
- NR0B2 (nuclear receptor subfamily 0 group B member 2)
- NSDHL (NAD(P) dependent 3-beta-hydroxysteroid dehydrogenase NSDHL)
- NTRK2 (neurotrophic receptor tyrosine kinase 2)
- ODR4 (odr-4 GPCR localization factor homolog)
- P4HA2 (prolyl 4-hydroxylase subunit alpha 2)
- PHGDH (phosphoglycerate dehydrogenase)
- PKP3 (plakophilin 3)
- PLS1 (plastin 1)
- PTK2B (protein tyrosine kinase 2 beta)
- RFC2 (replication factor C subunit 2)
- RITA1 (RBPJ interacting and tubulin associated 1)
- RNF34 (ring finger protein 34)
- SH3BP5 (SH3 domain binding protein 5)
- SLC25A13 (solute carrier family 25 member 13)
- SMC1A (structural maintenance of chromosomes 1A)
- SPACA9 (sperm acrosome associated 9)
- TBC1D9B (TBC1 domain family member 9B)
- TLCD3A (TLC domain containing 3A)
- UBE2C (ubiquitin conjugating enzyme E2 C)
- UBQLN2 (ubiquilin 2)
- USP6NL (USP6 N-terminal like)
- VWA7 (von Willebrand factor A domain containing 7)
- XK (X-linked Kx blood group antigen, Kell and VPS13A binding protein)
- ZNF586 (zinc finger protein 586)
- ZRSR2 (zinc finger CCCH-type, RNA binding motif and serine/arginine rich 2)
- ZSCAN12 (zinc finger and SCAN domain containing 12)
- ZSCAN16 (zinc finger and SCAN domain containing 16)
- ZYX (zyxin)
- ZZEF1 (zinc finger ZZ-type and EF-hand domain containing 1)
- ZZZ3 (zinc finger ZZ-type containing 3)

Down-regulated or lower (80):
- ABCC3 (ATP binding cassette subfamily C member 3)
- ABCD3 (ATP binding cassette subfamily D member 3)
- ACOT7 (acyl-CoA thioesterase 7)
- ADO (2-aminoethanethiol dioxygenase)
- ADRA1A (adrenoceptor alpha 1A)
- ANAPC5 (anaphase promoting complex subunit 5)
- ANXA2P3 (annexin A2 pseudogene 3)
- ARF1 (ARF GTPase 1)
- ARHGEF4 (Rho guanine nucleotide exchange factor 4)
- ATXN10 (ataxin 10)
- BBS4 (Bardet-Biedl syndrome 4)
- BCAT1 (branched chain amino acid transaminase 1)
- BLMH (bleomycin hydrolase)
- BLNK (B cell linker)
- BLOC1S1 (biogenesis of lysosomal organelles complex 1 subunit 1)
- CASP6 (caspase 6)
- CAST (calpastatin)
- CD27 (CD27 molecule)
- CDC20 (cell division cycle 20)
- CDC27 (cell division cycle 27)
- CDK10 (cyclin dependent kinase 10)
- CDK7 (cyclin dependent kinase 7)
- CLCNKB (chloride voltage-gated channel Kb)
- CNDP2 (carnosine dipeptidase 2)
- CNOT4 (CCR4-NOT transcription complex subunit 4)
- COL4A3 (collagen type IV alpha 3 chain)
- CPOX (coproporphyrinogen oxidase)
- CYP3A43 (cytochrome P450 family 3 subfamily A member 43)
- DACH1 (dachshund family transcription factor 1)
- DIP2C (DIP2 acetate--CoA ligase C (putative))
- DIPK2B (divergent protein kinase domain 2B)
- DNPEP (aspartyl aminopeptidase)
- DPP6 (dipeptidyl peptidase like 6)
- ECEL1 (endothelin converting enzyme like 1)
- EIF1AX (eukaryotic translation initiation factor 1A X-linked)
- EPB41L2 (erythrocyte membrane protein band 4.1 like 2)
- EPB41L3 (erythrocyte membrane protein band 4.1 like 3)
- EPHX2 (epoxide hydrolase 2)
- EYA2 (EYA transcriptional coactivator and phosphatase 2)
- FBN1 (fibrillin 1)
- FLNB (filamin B)
- FMO2 (flavin containing dimethylaniline monoxygenase 2)
- GAR1 (GAR1 ribonucleoprotein)
- GATA3 (GATA binding protein 3)
- GPATCH8 (G-patch domain containing 8)
- HESX1 (HESX homeobox 1)
- IDH2 (isocitrate dehydrogenase (NADP(+)) 2)
- IER3 (immediate early response 3)
- IFNA2 (interferon alpha 2)
- IHH (Indian hedgehog signaling molecule)
- IL16 (interleukin 16)
- ITSN1 (intersectin 1)
- JADE2 (jade family PHD finger 2)
- KRIT1 (KRIT1 ankyrin repeat containing)
- LMF2 (lipase maturation factor 2)
- LOC100499177
- NPM1 (nucleophosmin 1)
- NRAS (NRAS proto-oncogene, GTPase)
- PPIA (peptidylprolyl isomerase A)
- RAB11FIP2 (RAB11 family interacting protein 2)
- RBMS1 (RNA binding motif single stranded interacting protein 1)
- RGS10 (regulator of G protein signaling 10)
- RMC1 (regulator of MON1-CCZ1)
- RPS6KA1 (ribosomal protein S6 kinase A1)
- SLITRK2 (SLIT and NTRK like family member 2)
- SMARCC1 (SWI/SNF related BAF chromatin remodeling complex subunit C1)
- SMNDC1 (survival motor neuron domain containing 1)
- SMYD3 (SET and MYND domain containing 3)
- STK38 (serine/threonine kinase 38)
- TASP1 (taspase 1)
- TIMM9 (translocase of inner mitochondrial membrane 9)
- ZBTB3 (zinc finger and BTB domain containing 3)
- ZMYM2 (zinc finger MYM-type containing 2)
- ZNF451 (zinc finger protein 451)
- ZNF821 (zinc finger protein 821)
- ZNF83 (zinc finger protein 83)
- ZWILCH (zwilch kinetochore protein)
- ZWINT (ZW10 interacting kinetochore protein)
- ZXDB (zinc finger X-linked duplicated B)
- ZXDC (ZXD family zinc finger C)

Gene list: CPC006 THP1 6H-ct-200783-10.0
